Organism: Homo sapiens
Source: Harmonizome dataset Carcinogenome Chemical Perturbation Carcinogenicity Signatures
Set type: small molecule perturbation
Association: gene-small molecule perturbation associations by differential expression of gene following small molecule perturbation
Measurement: gene expression by L1000 assay

Increased expression (1000):
P4HA2 DUSP14 UBE2L6 HSPA1A HSPB1 CDK7 VAV3 LOC124907782 H2BC21 GABPA GNAI1 SYNGR3 KIT FBXO7 HMGCR DHRS7 FRS2 NSDHL PTGS2 CYTH1 EZH2 ABHD4 ABL1 ASB7 FAM20B
NR1H2 TLR3 TWF2 CDPF1 SPTLC2 DNM1L ANO10 SNIP1 MEST MYO10 LCN2 ADRB2 HDGFL3 ZNF16 MBTPS1 ZBTB39 HOXA2 P4HTM CNOT8 E2F2 FASTKD5 NMU ADAM10 PMAIP1 PRKCD
CGRRF1 GABRA3 BACE2 STIM1 MON1B HCRT TNFSF18 MCHR1 SRC STYK1 DOCK10 SACM1L IGF2R DGKE EPB41L4A PPARG RPL39L PDLIM1 MKRN1 PSMD9 IL12B PIH1D1 ZNF675 CEBPZ DHX29
MFSD6 TMLHE ZDHHC7 PRRG4 ZNF394 CHERP BNIP3L C2CD2L ZNF250 SGCB BCL7B ASIC2 IFNAR1 PSMB8 FGF12 MACO1 IDO1 BRF2 ZNF350 MPZL1 CRTAP FOXO4 IL18RAP CBLL1 TXNIP
PAQR5 TEF MYO5A TAF13 HAPSTR1 FASLG HMGCS1 CUL2 CASS4 BEST2 GATA3 MYLIP TRAPPC6A BCL2L11 OLR1 ADI1 NCOA3 EED USP3 BAG3 ATG5 JADE2 UBE2L3 HPSE UCP1
TERF2IP TIAM1 LCOR ZNF480 GNRH1 BLCAP LMTK2 RAB27B PTK2 TUSC3 POU6F2 TENT4A GNA13 SPAG7 IL12A FEZF2 CNTNAP3B GPATCH2L ANKRD44 MS4A2 CPAP ST7L DGKB TBC1D22B GHR
PPP4R3B NSD3 PKD2L2 C1QA DERL1 AP4E1 GAL3ST4 PAK4 ZNF549 TLX3 HSP90AB1 EBI3 KIF2A GPD2 ALOX15B IL15RA HDAC5 PCBD1 SPSB3 SLFN12 VPS28 HMG20B ZNF813 TNF DAND5
ZNF460 ZNF227 BTK HBP1 P2RY1 RALGDS RSF1 MMAB RNF114 FOXB1 ZNF780A CAVIN2 SLC35F5 PDE12 MLNR RASAL2 QSER1 NOX3 WDR48 GP5 IL15 PARP1 ATXN7 SNX13 SYF2
CEP97 HCRTR1 ACOXL TRAF6 AFF4 LGMN ADCYAP1R1 COL4A1 TXLNG UGDH GNB5 ZBTB3 XCL1 IL3 MTRF1L NCK2 SAMD9 MTMR7 ZKSCAN8 BCO1 MSH4 JPH2 CABP5 IL2 FBXO22
CACNA2D1 EVL SLC28A3 CRKL H2AC25 SHB GPR173 AKAP5 MSRA METTL16 CCDC186 PLA2R1 GPR65 ZNF225 SIGLEC1 ARMCX4 GTF3C3 SUV39H2 RERE PSG2 SLC12A6 CNKSR2 ILRUN CREG1 KCNV2
CIRSR PDCD1LG2 TSC22D3 IL17F GLUL SIM1 COQ8A DOK2 PRKAB1 GPR63 KLF8 ABCG1 CYTIP BTNL2 SLC6A9 NRXN3 ZNF391 COL4A2 DBR1 C1QB MGAT4A SLC1A3 TEX28 YPEL5 P2RX2
EFCAB14 DGKI ZNF254 TESK1 GPATCH8 FOXD2 LRRTM4 GMPR MAGEC3 IL18 RAD21L1 STS PLA2G2F MYLK PNRC1 ORC4 BDH1 TLR4 ZNF749 CTSL NOSIP MAP3K8 RPRM ZBTB33 NR3C1
GABRG3 CASP10 GPC1 PRDM13 ZNF208 ZNF407 TAS2R7 GP6 SEMA4D KLRC1 OR2J3 PTTG2 BTN3A1 PDHX AFAP1 BSG MAP3K7CL FOXD3 SUCO KITLG PCYOX1 C1QL1 TCHH KCNE1 MTM1
GLRA1 POLR1D CD160 CASP7 NIPAL3 LMO1 ITGB6 GTPBP10 TEX12 PPP2R5A VPS26C BMP3 ARF1 ZXDB ZCCHC10 NABP1 SNTG2 ZNF674 CTCF TRIM38 TRPM6 ZNF780B ARL15 MAGIX IKBKG
RASSF8 ATP2C1 LBR ATXN3L TRIM49B GLRA3 KLHL36 CFAP68 OSER1 B3GNT2 CTNND1 SARAF RTP4 LAMA4 RGL4 SMURF1 B3GALT5 BAG4 PHACTR2 SCRN3 H2BC14 TREM2 ATP6AP1 NLGN3 DLL3
EGR1 SCPEP1 CLDN11 CHD7 DLX5 CFAP43 KCTD5 ZNF34 HTR2A ZNF711 KAT6A ZNF223 FCGR2B SSX1 CDKL1 BRCC3 NMD3 SPACA1 USH2A IL7R AANAT TXK DAPK1 MC3R ZNF761
SPRYD7 IFNA8 HSPD1 GAN VN1R1 KLHL26 IL4 CNGB3 SETD2 IFIH1 SYNGAP1 ZAP70 KCNH1 LIFR PAPOLB TMOD3 ZNF585B DSTYK EPB41 KNL1 MKNK1 RAD21 CRCT1 CRIM1 OR7A10
TMEM127 SAMSN1 VHL FPR3 LPAR4 TLK2 RNF125 PPM1A SYPL1 ARHGAP6 CDH20 ITGA2B KRTAP1-3 FUT1 MTCH1 ADAMTS20 PRKRIP1 LEPROTL1 CDK17 IFNA2 CRYBA1 BCAP31 RXFP3 GPR85 GJA9
KRTAP9-9 CD46 NEU2 RAB30 TIGD6 PKNOX1 SGCG KHDRBS2 CFLAR NUCB1 RCE1 GNAT3 NVL LBX1 NR2C2 SLITRK2 ETV3 ECD LIM2 MTUS2 ZBTB7C GP9 DCTN4 PREX2 TAF11
TNIP3 CYSLTR1 PURG NIPBL MCF2L2 RPE65 UVRAG SPICE1 AFF3 SCN11A MRPL44 ATP1B1 LDLRAP1 SPO11 BIRC3 MTSS1 GRIK4 SUSD5 IL21R SLIT2 PIK3CG HS3ST3B1 HLA-F SIX2 GSC2
ABI1 GZMA CCNE2 HTR3B CLDN8 GJA5 SLC5A7 SPOCK3 SEMA3D OR7C1 GABRE LMO7 ELK4 NTN3 FOXN1 KTN1 NPBWR2 IKZF2 GIPR DIO2 TAF7L USP7 ZNF212 CHRNB4 SLC35A1
LRRTM2 FN3K WDR47 TWSG1 INSL5 IFNA5 UQCRC2 USP12 PLEKHF2 CYTH2 RNF10 MED17 RAB4A IL5 OR2F2 IL26 TBP RALB TLL1 TRAM2 SMARCA2 PSG5 CAMSAP1 PRRG2 C5AR2
ZFX CD226 FBXO11 TIMP2 RFPL1 CCDC121 PF4V1 DCAF13 SNX24 ELP3 ZNG1A FOXI1 PI4K2A OXCT1 ADRA1B ERV3-1-ZNF117 OR3A2 PDE11A SCN9A KLRC3 B3GALT2 RASA3 ACTL8 IMPG2 HSPB3
DRD3 SEC14L3 KIF24 XIAP USP6NL VGLL3 RAVER2 FMR1 UFD1 ST8SIA2 DLX6 PDE7B FOXL1 FAM135A IFNA6 LPAR2 BTN3A2 MTNR1A EFNA2 STIMATE OR2B6 KIF21B ADPRM TLR6 FBXW11
IL9 FZD1 RPS6KB1 MAP3K2 GRIA1 ROS1 IL10 TBC1D17 HSF1 GDPD5 GEMIN8 IMPG1 GLYAT UBXN7 POLR3F SEMA3E NEUROG3 PPIAL4H PRKD2 CCL8 PRDM1 GPR17 HECA FAM204A HRH4
ACVRL1 ATF7 TACR3 CASC3 NPHP1 ELOVL4 YME1L1 ACKR2 S100A7 TRPC5 FGF8 GOLGA6B PTPN21 BIN2 XCR1 LRRC8B PI3 NME8 CAPN1 ZNF157 HIVEP1 LGALS13 TDRKH RGS10 TPD52L2
DOT1L PLEKHA2 NNAT OR2W1 DUSP21 MEAK7 POU1F1 ZNF81 PPEF2 CDC40 MYEF2 POLR1A ZNF234 MELTF GCM2 CD48 HSF2 ZNF550 WWC2 SCYL2 KCNA4 SYNPO ZNF214 CA4 STAB1
TFAP2A SLC22A11 ATG14 GPR50 FEM1B BTC MYCT1 ZKSCAN4 ZNF571 NEUROG2 LMAN1L CDH8 ELL ZNF37A ZNF574 ASIC3 RINT1 NDST1 LRRC3 ZNF80 ADAM9 CTDSP2 SLAMF8 POU4F3 OFD1
KCNIP1 IFNA1 FOXC2 CLPTM1 PCDHGA11 PRKCE COL4A6 CYB5R3 IL2RB PARD6B SCAP CCNK CNGB1 COQ8B DNAJB9 IST1 XPO7 MAP3K13 ANP32D NDEL1 S1PR5 LYPD3 ELOA2 KRT6A TAPBP
PCDH7 PACC1 ADAM20 STK24 CCNF ARHGAP45 PCDHGC3 TRIM21 CPSF1 SLC15A3 ZIC4 PHAF1 LINS1 SCAI OMP NAPG CDYL TRIM11 CYP2A13 YAF2 CRYBB1 APOL3 FBXO3 LRP12 IFRD1
NKX2-5 SNX7 ANO2 GRN NHERF2 ATP8B3 TAPT1 MSTN AFDN TMOD2 ZBTB6 KRT86 DRD1 H2BC6 CAPN11 PRLR ADAMTS8 KRTAP2-3 STAT5B MED6 TEX15 SCRT1 PHF2 ZFP64 PBOV1
CWH43 RAB8B KCNK2 PEDS1 GFI1B ATP11B ACADL NTN1 INHA LHCGR CMA1 ANKS1B TCP11L1 SIK3 GNRHR ZNF132 ZMYM6 P2RY10 EPN3 OR2B2 TBX5 HMHB1 CLIC4 ZNF614 ERN1
VPS50 PDE6A ZNF14 LINC02854 CD177 SLC25A30 PIK3CB VSIG4 STK17B KIR3DL3 MIER2 KCNJ3 ZNF613 ADCY10 IKBKB PTPN1 TMEM109 NPVF WRN MTMR12 SIX3 ARHGAP35 OTULINL RYR2 LRPAP1
NRG2 PRUNE1 MYZAP GORASP1 CHD6 DNAJC28 CCL5 ZNF528 GFM1 MED25 SNRNP35 TLR1 OR1D4 KCNH6 HOXB2 TBR1 EPB41L3 STMN3 PSTPIP2 GUCY2D ITGB8 CAMK1 PIK3CA TRPC3 CMKLR1
BMPR2 LOC128966601 DHX8 COL4A5 NFKBIB DRD5 ZNF345 PDE6C ADRA1A CASD1 DCTN6 ECHDC2 TBCC KIFAP3 OSBP BMP15 CCKAR VLDLR GORASP2 CDR2 RNASEL IL18R1 ADRB1 ABLIM3 PSG3
PPARA ILF2 SCRIB SAE1 TRAF3IP2 PPL DLGAP1 PLCH1 SERPINH1 ETHE1 CABP2 TACSTD2 RFX3 GPR45 ZNF222 SRD5A3 DDHD2 CSF2RA LPAR6 PDE1C LRTM1 ASXL3 SPATA17 CRTAM PIK3C3
LRIT1 FOXE3 PARD3 SCN7A SLC8A1 CD2 HERC4 SPIN2A GRM7 VAPB CRELD2 MAGEB3 AGBL3 CX3CL1 AP3M2 GPR25 DIAPH3 OCRL ACP3 AP1G1 SCN3B LOC100996750 EDRF1 TUFT1 ZNF195
CD53 HNF4G DYRK1A TBX4 MEIS2 OR10H2 GRIN2D LDHAL6B PPP1R13B BDKRB1 RAB14 TAS2R13 GNLY EPHA5 PEX5L XRCC1 SERPINB7 SLC9D1 TACR1 EGLN1 PDE4D H2BC12 KRT6B MMP26 ADNP
CNNM4 CDC14A PRMT8 FOXJ3 ZNF155 CSF1R ZFP69B SOX30 CXCL11 OR12D2 CD33 GPR18 PITPNM3 MTMR2 SLC27A3 ESM1 PPARGC1B SLC11A2 CCNA1 APP LAMB4 GABRR1 NLK TRIM31 DENND4C
ZNF263 ERAP1 ARK2N PCDHA6 TRIM56 TRAFD1 ZMYM5 ZNF174 TRHR POU2F3 ANXA2 PGRMC1 CMKLR2 FUT9 SLC1A1 CCL4 MAD2L1BP CLDN14 KLHL4 MS4A12 NECTIN1 HPGDS SLC22A5 PDZK1IP1 RIMBP2

Decreased expression (679):
GALE, DPH2, TIMM9, TCFL5, CDC20, GDF15, PPP2R3C, MRPL12, STUB1, C2CD5, MRPS16, SCAND1, DUSP6, INTS3, IER3, ETFB, POLR2I, PCK2, AGL, CCDC86, DECR1, CDK4, FABP5, RUVBL1, MYBL2,
AMDHD2, ZDHHC6, HEATR1, UBE3C, TUBB6, DDB2, PSMG1, CETN3, ABCB6, MYC, IARS2, SUV39H1, ITGAE, PLS1, TCTN1, ARFIP2, KIF14, PSRC1, STAMBP, TSPAN4, SKIC2, TRIB1, ST6GALNAC2, LSM6, TXLNA,
HSD17B11, CCNB1, PAFAH1B3, ZW10, CCNB2, SLC5A6, ASCC3, RRP12, ANKRD10, UROS, CNDP2, CCNA2, CHMP6, COG2, RXYLT1, CHMP4B, ACOD1, HMGA2, RPP38, NFKBIA, POLD4, NUP85, IFRD2, DSG2, OXLD1,
MELK, ADO, MAPK13, PPP1R14B, NIT1, RAP1GAP, POLE2, WASHC3, ENOPH1, GNPDA1, FAM216A, IPO4, EMC9, CDKN3, CIRBP, GMPPB, ORMDL2, AURKB, VMP1, YTHDF1, SLC50A1, TLCD3A, HADH, GEMIN6, NLRP2B,
WDR77, PREB, SYNE2, MSH5, SLC2A6, FPGS, HERPUD1, S100A13, ZBTB35, ELAC2, RGS2, LAGE3, NDUFAF3, FIBP, FKBP3, PAGR1, PYCR1, SRMS, MRPL57, KEAP1, DCK, CUEDC2, WDR43, EBNA1BP2, SRRD,
TOM1L1, CDKN1B, NDUFA7, RPIA, GCDH, HAT1, STK25, CTNNB1, RBM15B, DNAAF5, ABCE1, SLC25A10, TIMM10, RFC5, TRAPPC12, RBBP4, ICAM1, AIMP2, PEX10, BIRC5, SIGMAR1, TP53I3, PMS1, NUTF2, GNAS,
ASF1B, PFAS, ATP6V0B, NIPSNAP1, NELFE, ASPM, STT3A, FARSA, DUS1L, POLG2, AKAP8, POLE, MIS18A, PCYT2, CDCA3, MRPS7, GEMIN2, HIF1A, COA4, DHRS4, MRPL23, TRIP13, NCAPH, LSM5, FOS,
SLC38A10, OIP5, MAT2A, BAZ1A, NDUFC1, CDK1, CEBPA, GSTZ1, ARHGAP5, TTI1, EEF2KMT, MYCBP, SPATA20, MAD2L1, NUP93, RWDD2B, AK6, CBX5, ABCC2, DCXR, CAPZA1, EIF5AL1, BBS1, THTPA, CD320,
PPCS, LYPLA1, PLS3, SEC23A, GADD45GIP1, ALG6, PLGRKT, CENPX, BLOC1S1, CUTC, RFC2, LRRC61, MTX1, RIOX2, PUS1, SRP54, NHP2, COMMD8, SLC35B1, TCERG1, POLR1G, KHDC4, PIPOX, GAMT, TSNAX,
MTG1, CPNE3, POLR2G, WDR12, POLK, YARS1, GPX4, CAB39, HOOK2, SRSF6, UAP1L1, ATIC, TIPIN, EIF2B4, ENTR1, TKFC, CDC7, NOC3L, GINS1, MPV17, ZDHHC24, SLC16A6, ZMIZ1, APOH, SDR39U1,
NOLC1, UQCRQ, UQCR10, STX4, KMT5B, RMDN1, ZNF593, JMJD1C, ARMCX6, STXBP2, LAMTOR2, GMPPA, NUP42, SLC30A9, FAIM, SRSF7, ACADM, POLA2, HNRNPL, TGIF2, MRPL19, GABARAP, RMI1, ERI2, MRPL3,
ECH1, WSB2, KRI1, CENPE, MAPK12, NCAPG2, ENDOG, AMZ2, FOXK2, UBE2A, MCTS1, ATP5F1D, GLOD4, LBHD1, RPRD1A, SUZ12, SPDL1, TRAPPC8, PSENEN, TOP2A, IDE, NDUFB1, TBC1D10C, AKR7A2, TSEN2,
TERF2, ARHGAP1, UTP11, LAD1, RSU1, SPG11, NCLN, SLC25A11, ACOT8, RELB, PPP3CA, INTS6, GRWD1, CDC25B, PPA2, DPY19L1, MARCKSL1, TECR, CAPRIN2, P3H4, DSN1, COPG1, FOXM1, EXOSC8, PDE6D,
SNRNP40, ATP5PD, AP1AR, AGAP4, ATXN2, LOC128966622, GNG5, TMEM258, DAZAP1, CYBA, ERH, DHFR, PDCD11, NOP14, TRMT13, DAPL1, TSR3, PIGF, PGLS, MACROD1, SNF8, GTF2H5, EAPP, TRMT61B, TAF9,
TDP1, FOSL1, OGFOD1, FAAP100, PRR3, BCS1L, GAA, TUBG1, TRIM9, COQ2, YIF1A, COA3, FANCI, PIK3R4, APOB, MCAT, TMCC1, VARS1, COQ4, FLCN, TEDC2, SPAG5, TROAP, RAP1GDS1, UGT2B28,
NUBPL, PPIP5K2, MTCH2, TIMM8B, MXRA8, SUPV3L1, OXA1L, PITPNM1, CENPS-CORT, LUM, AHSG, DTYMK, VPS35, F3, GOLT1A, CHEK1, GYS1, ZWILCH, CENPM, BCKDK, WASHC4, ADGRE5, TRAPPC2L, GLB1L, HYI,
HMMR, NEDD8, ACD, TRIM27, THBS2, SCCPDH, EIF2S1, MRPS11, PPP3CB, PAAF1, DDX50, DDX56, ACY1, STAP2, TESC, DLGAP5, MRPL15, ERGIC2, TFB1M, WDR73, ITGB1BP1, RPL26L1, SLC68A1, CERS1, SRPRB,
GATB, DPP8, SNX17, UCHL3, BTBD1, TIMM17B, RNASEH2A, SQSTM1, ERCC1, TRMT112, CCDC92, CAPN3, CCP110, RPA3, APRT, ADSL, TUBGCP4, ENY2, HOMER1, MRTO4, GPN3, SNRNP25, CXCL12, C1RL, HAUS2,
NPLOC4, NINJ2, CLK4, SERPINE2, CEBPD, PRMT3, NOP2, HSD17B8, SLIRP, ZNF83, TNKS2, NDUFB4, DUSP3, ATP5MC1, FTSJ1, USO1, A1CF, NEK1, TERT, PPP2R3B, LRRC20, REXO5, ADSS2, CEP72, MRPL58,
PLEK2, CDCA8, TBC1D8B, EIF4EBP3, ZNF692, SOAT2, ARMCX3, PURA, SERPINE1, CIDEB, AGMAT, EIF2B1, SEH1L, CARS2, NAT9, TM4SF4, AARS1, G3BP1, MRPL30, POLDIP2, GTF2H2C, THOC1, AASS, SLC25A13, SMPD2,
TMEM134, NUDT18, HNRNPA2B1, PTPRE, EMG1, DDX42, ARID5B, MEPCE, PGAP2, TCTN3, ZXDC, CCDC90B, SPG21, DACT1, CARD8, USP11, BOLA2B, PYGL, NOP16, METTL1, WRAP53, MID1IP1, MYL9, CNOT9, BAAT,
IMPDH2, MPHOSPH6, MTHFD1, UBE2V2, TMEM35B, ICAM2, PARG, CTNNAL1, POP5, PHKG2, VPS51, MTTP, AAAS, SHMT1, CBR1, MRPS33, PLA2G12A, EIF2B5, MUS81, PXMP2, MRPL11, RPP25, PMVK, SEC22B, TMEM208,
PRSS23, TENT2, TACC3, RHOB, CDC6, LONP2, CNOT7, TOPBP1, APEH, PRDX2, UQCR11, SEC61G, TSR1, LRFN4, PRODH2, CEP55, GET3, HAUS5, MOGAT2, ALG8, CIAO2B, WDR3, CHAF1A, DIP2A, AGPAT5,
RIPOR1, ZNF281, GGTLC1, C5, PIGP, PGAM2, MCM10, PRMT5, MNAT1, MEA1, FGFR4, APOA2, CTDSP1, BARD1, PDLIM2, MST1R, ASPN, SLC9B2, HGH1, MED13, IMPA1, DPYSL2, ASPSCR1, TBC1D10B, SEC61A1,
IBTK, AKAP11, MRPS17, PCYOX1L, ATRAID, LOC112694756, HELLS, TTC4, THBS3, HNRNPAB, ITIH2, TELO2, POLR2L, STRN3, RFC4, CENPA, APTX, FAM131A, DPM2, FCN1, UBE2G2, BRCA1, VPS26A, ZNRD2, SURF2,
NACC2, GCHFR, IFT88, CADM1, PLAU, DDX11, POLR3K, TMEM43, NOC4L, QTRT1, ARF5, DPF3, ANKRD17, MSLN, PHLDA2, CBR4, SLC20A1, PLIN3, EXOSC9, NR2F6, SACS, JMJD4, MAGED4B, FGL1, DENND10,
PTGDS, MGST2, EXO1, TRABD, GPX7, ACSL5, GALK1, GTPBP6, SQOR, DARS1, STX10, MSTO1, GPN2, ASL, SMARCB1, NPDC1, ACTR3B, ZPR1, SLC39A4, HSPBP1, STEAP1, ZWINT, BCCIP, LCMT2, ACTR10,
RPLP1, SYNDIG1, KANSL1, SMAD1

Gene list: CRCGN011_HEPG2_24H:O02
geldanamycin 10.0 um perturbation at 24 h in HEPG2 (Carcinogenome)
